Gene list: Acetohexamide_Hs 766T
Species: Homo sapiens
Database: Harmonizome dataset Tahoe Therapeutics Tahoe 100M Perturbation Atlas
Description: Acetohexamide perturbation in Hs 766T cell line (Tahoe Therapeutics)
Set type: drug perturbation
Association: gene-drug perturbation associations by differential expression of gene following drug perturbation
Measurement: gene expression by RNA-seq

Increased expression (100):
GPRC5A ESYT2 CEMIP MYOF CD44 FNDC3B LMO7 NRIP1 GAPDH MBNL2 NAMPT SCD DST BARX2 MTSS1 KRT17 RPS6 FTH1 RBM39 PTK2 KTN1 CDKN2A FNIP1 CRIM1 YBX1
DOCK5 CUL4B TGM2 PDE4D EZR NFATC2 MKLN1 MEF2A SQLE MBNL1 CLU SMAD3 RAI14 KMT2E NR3C1 UBE2H PALLD ITGA2 AFAP1 SLC5A3 TSC22D1 MACF1 FOXP1 FN1 PGK1
ARHGAP21 LIFR CANX ARRDC3 RERE DENND4C HSP90AB1 GATA6 DHRS3 APLP2 UGCG CBFA2T2 RAB22A OSMR NDRG1 COG5 RNF145 KDM6A PMEPA1 LRRC8C ENO1 AOPEP B4GALT5 CPNE1 AKAP13
CTNNA1 ASH1L WASF2 MATR3 HSP90B1 RPL4 TMOD3 KDM2A ADAM10 JAG1 ARFGEF2 ITCH STAU1 STC1 EFNB2 JAK1 ARID4B CD99 METTL15 ANXA1 GNAS CD55 NUMB ACSL3 IRS2

Decreased expression (100):
- TIMP3 (TIMP metallopeptidase inhibitor 3)
- IL1RAPL1 (interleukin 1 receptor accessory protein like 1)
- TPT1 (tumor protein, translationally-controlled 1)
- PALM2AKAP2 (PALM2 and AKAP2 fusion)
- KCNMA1 (potassium calcium-activated channel subfamily M alpha 1)
- DPYD (dihydropyrimidine dehydrogenase)
- SLC35F3 (solute carrier family 35 member F3)
- HIVEP3 (HIVEP zinc finger 3)
- ST3GAL6 (ST3 beta-galactoside alpha-2,3-sialyltransferase 6)
- SULF1 (sulfatase 1)
- EGR1 (early growth response 1)
- INTS6 (integrator complex subunit 6)
- PODXL (podocalyxin like)
- CDH11 (cadherin 11)
- PDLIM5 (PDZ and LIM domain 5)
- RAB7A (RAB7A, member RAS oncogene family)
- FUT8 (fucosyltransferase 8)
- LAMC2 (laminin subunit gamma 2)
- NAV2 (neuron navigator 2)
- ADAMTS6 (ADAM metallopeptidase with thrombospondin type 1 motif 6)
- MMP14 (matrix metallopeptidase 14)
- RPL37A (ribosomal protein L37a)
- ITGA3 (integrin subunit alpha 3)
- ABI3BP (ABI family member 3 binding protein)
- S100A11 (S100 calcium binding protein A11)
- ACTG1 (actin gamma 1)
- RPS24 (ribosomal protein S24)
- MSN (moesin)
- CAP1 (cyclase associated actin cytoskeleton regulatory protein 1)
- ACTN4 (actinin alpha 4)
- CRACDL (CRACD like)
- CSMD2 (CUB and Sushi multiple domains 2)
- ERGIC1 (endoplasmic reticulum-golgi intermediate compartment 1)
- RALY (RALY heterogeneous nuclear ribonucleoprotein)
- IFI6 (interferon alpha inducible protein 6)
- ACTN1 (actinin alpha 1)
- C4BPB (complement component 4 binding protein beta)
- DSG2 (desmoglein 2)
- CAV1 (caveolin 1)
- MBOAT2 (membrane bound glycerophospholipid O-acyltransferase 2)
- FRMD4B (FERM domain containing 4B)
- RPS21 (ribosomal protein S21)
- RRBP1 (ribosome binding protein 1)
- RPS12 (ribosomal protein S12)
- MT2A (metallothionein 2A)
- RASAL2 (RAS protein activator like 2)
- MAP4K4 (mitogen-activated protein kinase kinase kinase kinase 4)
- RPS3 (ribosomal protein S3)
- RAD51B (RAD51 paralog B)
- RCOR1 (REST corepressor 1)
- ASPH (aspartate beta-hydroxylase)
- PPIA (peptidylprolyl isomerase A)
- YWHAB (tyrosine 3-monooxygenase/tryptophan 5-monooxygenase activation protein beta)
- RIGI (RNA sensor RIG-I)
- RGS4 (regulator of G protein signaling 4)
- EPB41L1 (erythrocyte membrane protein band 4.1 like 1)
- SEMA5A (semaphorin 5A)
- CSTB (cystatin B)
- MAML2 (mastermind like transcriptional coactivator 2)
- KISS1 (KiSS-1 metastasis suppressor)
- LY6E (lymphocyte antigen 6 family member E)
- ZRANB2 (zinc finger RANBP2-type containing 2)
- COL17A1 (collagen type XVII alpha 1 chain)
- MYO10 (myosin X)
- HLA-B (major histocompatibility complex, class I, B)
- SQSTM1 (sequestosome 1)
- FERMT1 (FERM domain containing kindlin 1)
- GNAI3 (G protein subunit alpha i3)
- TM4SF1 (transmembrane 4 L six family member 1)
- GBE1 (1,4-alpha-glucan branching enzyme 1)
- IFI44 (interferon induced protein 44)
- THBD (thrombomodulin)
- IQCJ-SCHIP1 (IQCJ-SCHIP1 readthrough)
- SOX5 (SRY-box transcription factor 5)
- AGMO (alkylglycerol monooxygenase)
- ALCAM (activated leukocyte cell adhesion molecule)
- ZMIZ1 (zinc finger MIZ-type containing 1)
- ANO1 (anoctamin 1)
- DNAJC18 (DnaJ heat shock protein family (Hsp40) member C18)
- RPL36A (ribosomal protein L36a)
- ABCA13 (ATP binding cassette subfamily A member 13)
- COL5A1 (collagen type V alpha 1 chain)
- HELZ2 (helicase with zinc finger 2)
- PLEKHM1 (pleckstrin homology and RUN domain containing M1)
- SEMA4A (semaphorin 4A)
- NFATC2IP (nuclear factor of activated T cells 2 interacting protein)
- MYL12B (myosin light chain 12B)
- ARPC5 (actin related protein 2/3 complex subunit 5)
- WSB1 (WD repeat and SOCS box containing 1)
- ARPC1B (actin related protein 2/3 complex subunit 1B)
- ECE1 (endothelin converting enzyme 1)
- MECOM (MDS1 and EVI1 complex locus)
- SOX13 (SRY-box transcription factor 13)
- CD59 (CD59 molecule (CD59 blood group))
- TJP1 (tight junction protein 1)
- MIB1 (MIB E3 ubiquitin protein ligase 1)
- OCIAD2 (OCIA domain containing 2)
- ABLIM3 (actin binding LIM protein family member 3)
- CD9 (CD9 molecule)
- VCL (vinculin)
